# Ropivacaine (hydrochloride monohydrate)_NCI-H596

Organism: Homo sapiens
Source: Harmonizome dataset Tahoe Therapeutics Tahoe 100M Perturbation Atlas
Set type: drug perturbation
Association: gene-drug perturbation associations by differential expression of gene following drug perturbation
Measurement: gene expression by RNA-seq

Ropivacaine (hydrochloride monohydrate) perturbation in NCI-H596 cell line (Tahoe Therapeutics)

Increased expression (94):
- ENO1 (enolase 1)
- CD55 (CD55 molecule (Cromer blood group))
- DYNC1H1 (dynein cytoplasmic 1 heavy chain 1)
- DNAJC5 (DnaJ heat shock protein family (Hsp40) member C5)
- EGFR (epidermal growth factor receptor)
- DOCK5 (dedicator of cytokinesis 5)
- AGAP1 (ArfGAP with GTPase domain, ankyrin repeat and PH domain 1)
- UBC (ubiquitin C)
- MACF1 (microtubule actin crosslinking factor 1)
- NAP1L1 (nucleosome assembly protein 1 like 1)
- COL5A2 (collagen type V alpha 2 chain)
- HSPD1 (heat shock protein family D (Hsp60) member 1)
- AKAP12 (A-kinase anchoring protein 12)
- ITGA2 (integrin subunit alpha 2)
- EEF2 (eukaryotic translation elongation factor 2)
- CD44 (CD44 molecule (IN blood group))
- LPP (LIM domain containing preferred translocation partner in lipoma)
- EIF4G3 (eukaryotic translation initiation factor 4 gamma 3)
- GLS2 (glutaminase 2)
- ACTG1 (actin gamma 1)
- PMEPA1 (prostate transmembrane protein, androgen induced 1)
- PDE4D (phosphodiesterase 4D)
- CANX (calnexin)
- B2M (beta-2-microglobulin)
- DSCAM (DS cell adhesion molecule)
- FN1 (fibronectin 1)
- NEDD4L (NEDD4 like E3 ubiquitin protein ligase)
- SPTBN1 (spectrin beta, non-erythrocytic 1)
- JMJD1C (jumonji domain containing 1C)
- PTK2 (protein tyrosine kinase 2)
- P4HA1 (prolyl 4-hydroxylase subunit alpha 1)
- LRBA (LPS responsive beige-like anchor protein)
- HSP90AB1 (heat shock protein 90 alpha family class B member 1)
- HSPA5 (heat shock protein family A (Hsp70) member 5)
- RPS24 (ribosomal protein S24)
- AKAP13 (A-kinase anchoring protein 13)
- AHNAK (AHNAK nucleoprotein)
- RUNX1 (RUNX family transcription factor 1)
- HNRNPA2B1 (heterogeneous nuclear ribonucleoprotein A2/B1)
- HSP90AA1 (heat shock protein 90 alpha family class A member 1)
- PDLIM5 (PDZ and LIM domain 5)
- FNIP1 (folliculin interacting protein 1)
- HIVEP2 (HIVEP zinc finger 2)
- TXNRD1 (thioredoxin reductase 1)
- FLNB (filamin B)
- KMT2C (lysine methyltransferase 2C)
- ACTN4 (actinin alpha 4)
- MYH9 (myosin heavy chain 9)
- MYOF (myoferlin)
- PABPC1 (poly(A) binding protein cytoplasmic 1)
- GNPDA1 (glucosamine-6-phosphate deaminase 1)
- HSP90B1 (heat shock protein 90 beta family member 1)
- RPS3 (ribosomal protein S3)
- CD2AP (CD2 associated protein)
- MDM2 (MDM2 proto-oncogene)
- BRIP1 (BRCA1 interacting DNA helicase 1)
- RPS27A (ribosomal protein S27a)
- GBE1 (1,4-alpha-glucan branching enzyme 1)
- TPI1 (triosephosphate isomerase 1)
- PKM (pyruvate kinase M1/2)
- SERPINE1 (serpin family E member 1)
- FNDC3B (fibronectin type III domain containing 3B)
- SAMD4A (sterile alpha motif domain containing 4A)
- ZBTB20 (zinc finger and BTB domain containing 20)
- GPC6 (glypican 6)
- GSK3B (glycogen synthase kinase 3 beta)
- ATRX (ATRX chromatin remodeler)
- EXT1 (exostosin glycosyltransferase 1)
- DDX17 (DEAD-box helicase 17)
- ERC2 (ELKS/RAB6-interacting/CAST family member 2)
- HLA-B (major histocompatibility complex, class I, B)
- PGK1 (phosphoglycerate kinase 1)
- RPL37 (ribosomal protein L37)
- MAP4 (microtubule associated protein 4)
- CTNND1 (catenin delta 1)
- PRRC2C (proline rich coiled-coil 2C)
- TAF1B (TATA-box binding protein associated factor, RNA polymerase I subunit B)
- EEF1A1 (eukaryotic translation elongation factor 1 alpha 1)
- SEMA3A (semaphorin 3A)
- LAMA4 (laminin subunit alpha 4)
- PTMA (prothymosin alpha)
- TOR1AIP2 (torsin 1A interacting protein 2)
- MMAB (metabolism of cobalamin associated B)
- INTS6 (integrator complex subunit 6)
- EIF5B (eukaryotic translation initiation factor 5B)
- MTHFD1L (methylenetetrahydrofolate dehydrogenase (NADP+ dependent) 1 like)
- AKT3 (AKT serine/threonine kinase 3)
- NF1 (neurofibromin 1)
- RPLP1 (ribosomal protein lateral stalk subunit P1)
- RPLP0 (ribosomal protein lateral stalk subunit P0)
- STC1 (stanniocalcin 1)
- CXCL8 (C-X-C motif chemokine ligand 8)
- CSNK1A1 (casein kinase 1 alpha 1)
- NDRG1 (N-myc downstream regulated 1)

Decreased expression (100):
RORA NAV2 PDE10A CDH13 GRIK1 TRIO ADARB2 ROBO2 TIMP3 HMGA2 PSD3 RABGEF1 WSB1 SETD5 NKD1 NUFIP2 VIM COL5A1 NHSL1 RPS25 PITPNC1 PARD3 STAG2 MYO1E ANKRD11
MT2A RPS6 GAPDH SGIP1 SMYD3 IGFBP3 ASH1L TBC1D22A NFAT5 PTPRN2 S100A9 ZMYND8 RPS12 GRB10 TPT1 RPL11 FRMD5 NSMCE2 MAP4K4 NPAS2 SLC38A1 ELL2 PFN1 PTPRM BPTF
PRKCA IMMP2L GPRC5A CUX1 RPLP2 IGF2 ADAM10 MCL1 RPS17 FNDC3A TGFBI PATJ PLOD2 LAMB3 ATXN1 RPL23 SEC31A VCL EEF1G RPS19 CTNNA1 RACK1 NIPBL RNF168 SOX4
MBNL2 SND1 PCBP3 ASPH SMURF2 TMSB10 HERC4 RBPJ RPS8 TBC1D8 RPL19 HNRNPC VMP1 EFNA5 LDHA SLC38A2 PRELID2 RPS13 RPL35A ATP2B1 ROBO1 LOXL2 MYL12A DOCK4 RPL37A
